# CPC011 VCAP 6H-geldanamycin-10.0

Organism: Homo sapiens
Source: Enrichr library LINCS L1000 Chem Pert
Set type: genes differentially expressed after treatment with a drug or compound
Resource: https://clue.io/

Up-regulated or higher (56):
- ADAM10 (ADAM metallopeptidase domain 10)
- ADD3 (adducin 3)
- AKAP8L (A-kinase anchoring protein 8 like)
- ASRGL1 (asparaginase and isoaspartyl peptidase 1)
- ATG4B (autophagy related 4B cysteine peptidase)
- ATP8B2 (ATPase phospholipid transporting 8B2)
- BSPRY (B-box and SPRY domain containing)
- CCL25 (C-C motif chemokine ligand 25)
- CD40 (CD40 molecule)
- CD80 (CD80 molecule)
- CDHR1 (cadherin related family member 1)
- CEACAM7 (CEA cell adhesion molecule 7)
- CENPC (centromere protein C)
- CHAF1B (chromatin assembly factor 1 subunit B)
- CNTN1 (contactin 1)
- COL11A2 (collagen type XI alpha 2 chain)
- CRY2 (cryptochrome circadian regulator 2)
- CYLD (CYLD lysine 63 deubiquitinase)
- CYP2J2 (cytochrome P450 family 2 subfamily J member 2)
- DICER1 (dicer 1, ribonuclease III)
- DPF2 (double PHD fingers 2)
- DSG2 (desmoglein 2)
- DVL1 (dishevelled segment polarity protein 1)
- EML3 (EMAP like 3)
- ENSA (endosulfine alpha)
- ERLIN1 (ER lipid raft associated 1)
- FKBP1A (FKBP prolyl isomerase 1A)
- FNBP1 (formin binding protein 1)
- FOXC2 (forkhead box C2)
- HFE (homeostatic iron regulator)
- HHEX (hematopoietically expressed homeobox)
- HSP90B1 (heat shock protein 90 beta family member 1)
- HSPH1 (heat shock protein family H (Hsp110) member 1)
- IGHM (immunoglobulin heavy constant mu)
- JUN (Jun proto-oncogene, AP-1 transcription factor subunit)
- KCNK15 (potassium two pore domain channel subfamily K member 15)
- KLHL21 (kelch like family member 21)
- KNL1 (kinetochore scaffold 1)
- MELK (maternal embryonic leucine zipper kinase)
- MVB12B (multivesicular body subunit 12B)
- NREP (neuronal regeneration related protein)
- NRG1 (neuregulin 1)
- NUP85 (nucleoporin 85)
- PHGDH (phosphoglycerate dehydrogenase)
- POLG2 (DNA polymerase gamma 2, accessory subunit)
- PPARG (peroxisome proliferator activated receptor gamma)
- PSMC6 (proteasome 26S subunit, ATPase 6)
- RBM15B (RNA binding motif protein 15B)
- RITA1 (RBPJ interacting and tubulin associated 1)
- RRP8 (ribosomal RNA processing 8)
- SNCA (synuclein alpha)
- SPINK2 (serine peptidase inhibitor Kazal type 2)
- STIMATE (STIM activating enhancer)
- STXBP2 (syntaxin binding protein 2)
- UBE3B (ubiquitin protein ligase E3B)
- ZNF586 (zinc finger protein 586)

Down-regulated or lower (25):
DKC1, AKAP9, AGK, ARFIP1, L1CAM, CREB1, ELK4, ATP2C1, RFX5, DSP, LLPH, NR2E3, PVR, H2BC5, MAPKAPK2, ENDOU, CASP3, CNOT4, CAPG, ZNF451, APOA1, ATXN1, CHD3, ADGRL2, FMO2
